CPC006 A375 6H-BRD-K86574132-48.0
Homo sapiens, Enrichr library LINCS L1000 Chem Pert

Set type: genes differentially expressed after treatment with a drug or compound
Resource: https://clue.io/

Up-regulated or higher (8):
COCH, PTK2B, LOX, SLC27A3, UBQLN2, ADH5, HSD17B11, APEH

Down-regulated or lower (5):
ALDH9A1, ALDOA, CLEC1B, DEPDC5, EGFR
